Organism: Homo sapiens
Source: Harmonizome dataset NIBR DRUG-seq U2OS MoA Box Gene Expression Profiles
Set type: drug perturbation
Association: gene-drug perturbation associations by differential expression of gene following drug perturbation
Measurement: gene expression by RNA-seq

Increased expression (6):
- TPI1 (triosephosphate isomerase 1)
- DDIT4 (DNA damage inducible transcript 4)
- APRT (adenine phosphoribosyltransferase)
- LOC112694756 (uncharaterized LOC112694756)
- CA9 (carbonic anhydrase 9)
- TNIP1 (TNFAIP3 interacting protein 1)

Set: AE-95-HR68_10uM
Dose=10uM, AdipoRon, Adiponectin Receptor 1 (ADIPOR1) and Adiponectin Receptor 2 (ADIPOR2) Agonist. targeting ADIPOR1, ADIPOR2 (Novartis, 16307093)
Link: https://pubchem.ncbi.nlm.nih.gov/compound/16307093
